# A549 PJ34 100NM 24H

Organism: Homo sapiens
Source: Enrichr library Sciplex Drug Perturbation Signatures 2025
Set type: genes differentially expressed after treatment with a drug or compound
Resource: https://jaspar.elixir.no/

Up-regulated or higher (498):
DLG5, AGFG1, ARF4, ACTN4, L2HGDH, RPL31, LONP1, PDS5A, SMC4, ZMYND8, SFTPA2, ADGRV1, EXOC7, KDM4B, PSD3, PPP2R5C, SPICE1, CTSB, SPTBN1, PPP3CA, MLXIP, GRAMD1A, DNASE2, PHACTR4, RPSA,
C5, PTGS2, CEP152, LAMP1, UBA1, TRIO, CYB5B, RPL15, RPS17, PTBP2, GRB2, PPRC1, TFCP2, AGPAT4, PRPF40A, RTTN, FLII, CAPN1, CNNM3, NOLC1, SPATS2, POLR3G, SCMH1, AOPEP, MSN,
ZFTRAF1, ATP1B1, SPC24, TAX1BP1, MRTFB, ZNF75D, NCAPD2, CEP128, PRDX4, RPL39, CEP192, HNRNPC, RAD9A, FTL, GAPDH, UBAP2, TCP11L1, RPLP1, MAP1B, PACS1, UBA52, POLA2, CEACAM6, CORO2A, CMTM4,
SEC61A1, SYNGR2, YME1L1, PPP1R12A, PRKD3, CDC25B, HEXA, TAPBP, EXOC6B, FUT8, EP300, SON, AKR1C2, CNNM1, ITGB1, HECW1, GLCE, EPB41L1, ITPK1, TRAM1, RBBP7, RPS29, PTGES3, SERPINA2, SART3,
RPLP0, HIPK2, TK1, NTMT1, RFX2, HUWE1, PPDPF, SET, AK8, TMPO, SEPTIN9, CLU, CCNB1, CCT4, TBC1D4, IKBIP, LPIN1, EIF2AK2, AP2M1, LAPTM4B, GALNT15, THADA, SDHA, UBL4A, PPP2R3A,
TFAM, TMC5, CERS6, DIAPH1, PHF20L1, KDELR1, AFF4, PDE3A, KDM3B, PRRC2C, PDPR, SH3PXD2B, ALDH1A1, RRBP1, PARD3, RBBP6, ENO1, MTCH2, ASPH, PTPN11, ARB2A, REEP3, ABHD12, IRF3, SEMA3C,
ZNF407, RNFT2, TMEM123, CNTN1, COL5A2, SPSB1, MFSD12, CCND3, ANKFY1, PDCD11, NUP107, JMJD1C, EPB41L5, MIB1, SLC12A2, RPS18, H4C3, UBE2M, TMX4, MYO9B, ZNF770, RPL30, TSEN2, IPO9, DDAH1,
HADHA, PPP1R12C, HSPB1, SNRPA, ARPC5L, TAF1D, UBE2E2, MICU1, PBX3, SNRPB, NUMA1, OS9, UBA2, ELOVL5, EZH1, HSPH1, UNC45A, TGOLN2, SETD2, CCDC137, ARTN, MBD5, UQCR11, HELZ, DIS3L,
SLC2A13, POGZ, REV3L, NUCB1, ZFAND6, TM4SF20, PRP4K, TUBA1B, SYT13, CEP350, HACL2, APLP2, SERPINE1, VMP1, SPIDR, DNMT1, PCM1, NQO1, ASAP1, EIF1, MIS18BP1, TM9SF2, NIPSNAP1, HIVEP1, PLP2,
IGFBP4, EIF2AK4, AKAP13, LRRFIP1, WDR62, ZFYVE16, OSBPL8, TIMELESS, SOCS5, CASK, ARPP19, RAB10, KRT18, RBM12, SLC35E3, CENPE, ITGAV, CPA6, RB1CC1, SACK1G, TNKS2, MAP7D3, UQCRQ, NT5C3A, ALDH3A1,
PHGDH, MYDGF, MCM3, DLG1, CD151, SOX9, LGALS3BP, RRP36, INPP4B, SDC1, HNF4G, LYN, PCLAF, VDAC1, UPF2, BMPR1A, HOOK3, DNM2, ARPC5, RXYLT1, EGLN2, ATP6V0D1, RPL37, BMP1, MRPL13,
TUBG1, TERF1, NSUN2, LIMD1, ZNF787, HELLS, NMRAL1, RDH11, EIF4G1, PTBP1, GPX2, TRIM2, GPAA1, PCSK6, CPLX2, ITM2C, NFIA, LRRFIP2, CD81, MASTL, PIGBOS1, SEC11A, KMT2D, CUEDC1, SLC7A5,
CCND1, DGKG, CNN2, PAPOLA, PUS7, KHSRP, BCLAF1, SLC7A6, PSMB7, ZC3HAV1, ROBO1, CHCHD2, FKBP1A, COPB1, TARS1, NUP153, CALR, AKR1C3, CYP4F3, SRSF9, PKM, NUMB, RBM25, VPS72, IDH3B,
PKN2, CLPTM1, SAFB, IGFBP3, MARCKS, PCSK5, SPDEF, TMEM63A, NAMPT, AGR2, GNL3, RABEP1, TM9SF4, PDE4B, RPS6KA3, CUL1, CLTB, TC2N, MLLT10, PRAG1, BCAR3, CAPN2, GTF2E2, DLGAP5, P3H4,
RPS5, EMC3, DSG2, SPECC1, TUBA1A, TANC1, NETO2, RNF103-CHMP3, FAF1, AHCYL1, COX8A, ULK4, PTCD3, MYL6, ITSN2, DOCK10, SLC27A2, AKR1C1, YLPM1, HLCS, ABCG2, CENPF, NDUFA12, MBD4, UGDH,
PRXL2A, MBOAT7, OSGIN2, VTA1, KRT8, SULF2, ATP2B1, NSD1, GSE1, CAP1, PPP1CB, MOSPD2, NOTCH3, UCHL1, RPL18, POLR2L, NRCAM, RND3, CORO1B, FADS2, SELENOI, TRIML2, RPL35, KTN1, ITM2B,
SENP6, ALDH3A2, FTH1, PDE7B, NUCKS1, S100A4, AKR1B10, QSER1, FTSJ3, CST3, CNST, FANCI, OPA3, MAML2, BCL9L, DNAJC22, SH3PXD2A, COX5B, ACTG1, BRI3BP, KIAA0319L, PDE6D, TTC17, TACC2, CDK5RAP2,
CYP4F11, PIGM, ENC1, MON1A, XRCC5, MBNL1, EP400, MGME1, KIFC3, CTSD, LRP10, MYO5A, DEPDC5, GMNN, PIAS1, SLC7A11, TOB1, PLIN4, IPMK, TUBB, TSPAN4, ABTB3, UBAP2L, LPP, APRT,
ZNF195, MRPL30, ZSCAN5A, ANKMY1, ZFR, IGF2BP1, COX7A2, WNT7B, PUM3, SRPK2, SH3D19, S100A10, PSMC4, GRAMD1B, MEGF9, CANT1, SSRP1, ANXA1, AMBRA1, CDR2, KPNB1, PRDM4, ZFHX3, TNFRSF1A, RSU1,
AUTS2, POC1B, SNX5, DYNC1LI2, MRC2, COL4A6, TPGS2, METTL2A, PPIB, RAB22A, NDUFS1, LRPAP1, TMBIM6, CCNY, OLA1, SLMAP, PLEKHB2, ZNF618, EREG, FAM168B, SETD3, WIPF1, TM9SF3

Down-regulated or lower (500):
LYRM4, SMG6, ST6GAL2, SLC20A1, EIF2A, SEZ6L2, POTEF, ACOD1, KIAA1671, FAT1, HP1BP3, GPCPD1, PMEPA1, DCBLD2, MPG, CACNA2D1, TENT2, EDN1, NBEA, KYNU, THSD7A, VPS13C, EZR, PIBF1, ZCCHC7,
MAPKAP1, INTS6, SLC41A2, KANTR, ZBTB20, NCOA1, GATAD2B, ITSN1, CRLF3, CKAP4, LUC7L, TNRC18, ALPK2, PNISR, SEPTIN6, ARHGAP26, GMDS, DNAJC1, CLTC, PARP4, TARBP1, NECTIN2, RAD51B, RPS19, RNF213,
EIF3I, UBE2Q2, PLOD2, RREB1, LSM14A, RABGAP1, KHDC4, USP53, SHANK2, RNF145, SHLD1, CP, PIK3CB, PTK2, UBE2D3, THSD4, PLCB4, PRKAA2, SCD, TEAD1, PLEKHA7, DIAPH3, HMGCS1, IGF2BP3, DLGAP4,
SCAPER, MISP, WNK1, PDE8A, YIPF4, RALY, RAP1B, ABCC3, ROCK2, MEIS2, APP, NONO, HACD3, ARFGEF2, FGFR1, CCSER2, UBA6, CRLS1, WWOX, RAD21, ESYT2, EGFR, HSP90AA1, FGD6, MAML3,
STK39, RPL23, MED13, MKI67, TENT4A, UBE2Z, FRAS1, GALNT10, SMAD2, ARL15, MAP2K1, MEF2A, MGST3, TRA2A, PKP4, MGAT5, PTPRJ, GPC6, FHIT, DPM1, COP1, RPS11, PRKCA, XIAP, EHBP1,
MDM2, GAB2, PDE7A, EMSY, PHLPP2, PARD3B, ARIH1, NDUFS4, FAM107B, VPS53, LLGL2, MUC5B, TNRC6A, ATP1A4, IMMP2L, ARFGEF1, WDR26, AQR, TANC2, WWC1, SUCLG2, PACSIN2, CSTPP1, DENND1A, CPT1A,
DAPK1, PDE4D, PHTF2, SPAG9, ERP29, NINL, CCDC91, EFTUD2, SLC22A23, PNKP, TSTD2, DNA2, MAPK6, FLVCR1, PCDHB16, GXYLT1, SND1, KANK1, OXSR1, ZZZ3, TMPRSS4, BMPR1B, STAU2, JPT1, APTX,
NEDD4, PSMB3, FKBP15, PHLDB3, PDCD6IP, HIP1, AGTPBP1, GPRIN3, FTO, RAN, GCLC, VCP, SAMD5, GABPB1, FZR1, CREB1, GGA2, SNX4, EPHX1, VDAC2, ZDHHC17, RAB11FIP3, RPS8, GLIS3, PGK1,
GPR39, DENND4A, LRPPRC, MAP3K20, EIF2S3, HDGFL3, PDE1C, SLC35B4, CUX1, TBK1, ERC1, UNC13A, LTBP4, HEATR1, SHLD2, RERE, GOLM1, TMC7, ASH1L, UGGT1, METTL16, BIRC6, SMG7, OPHN1, TPM1,
PLEKHH2, KIF2A, RANGAP1, FBXO11, VSIG10, SMC6, CRTC1, PTP4A1, PCBP2, LARGE1, AP1M2, ENOSF1, BRCA2, MAP3K1, RAB7A, RPS27, XPO4, SDCCAG8, LRP6, CASC3, PALLD, ZNF331, RHOBTB1, CLASP1, NSD2,
RPL27A, FN1, TTC19, NLK, FAF2, PCDH9, NFAT5, UBASH3B, ADNP, BICD1, SZRD1, NBEAL1, TRPM7, NRG1, TJP1, SSH2, KLHDC10, PLCH1, MRTFA, ERO1A, RNF19A, MAP4, PRKDC, SRGAP2, P4HA1,
FNDC3A, CRIM1, ARHGEF28, TRRAP, STIM1, NBAS, TBCA, MED12, UBR4, NR6A1, EVA1C, DPP8, G3BP2, SBF2, VWA8, PPP1R13B, TNFRSF10D, MKLN1, RAI1, YWHAE, MYO18A, WWC3, TATDN3, LRP1B, DOCK5,
DARS1, ZC3H13, CLIP2, ITCH, ARHGAP24, FGB, RAI14, ARID1B, BLTP1, AKT3, SFXN5, ARMH3, CAMK2D, SNX25, SIPA1L1, RTN4, DCAF10, LPGAT1, NCOR1, VPS13B, SLC38A1, CLIP1, RPLP2, SEC31A, USP33,
SRGAP1, SYAP1, ANXA4, TAF3, ELOF1, PRKCE, APBB2, SCN9A, EIF4G2, ABTB2, TFAP2A, MYO1E, RHPN2, ARID2, SLC25A13, EEF1D, DENND5B, ARHGAP5, CPNE8, NDUFAF8, ERBIN, TXNRD1, CA12, LIMCH1, FLNB,
ARHGAP12, ATF6, URB2, FYCO1, HNRNPM, TP53, SKA2, CRTC3, FOXP1, EML4, CHD6, TACC1, SIK2, ZNF516, DAG1, PDGFD, MACROD2, HERC1, IGF1R, CCDC57, PCNX2, EPS8, ZER1, NNMT, RNPEP,
INTS10, GPHN, RBM39, THRB, TELO2, LMTK2, ADAM17, EIF3B, RIN3, RCOR1, SLC4A7, PCNX1, INF2, WDR70, ZFAND3, DENND4C, MUC5AC, LCLAT1, LTBP1, FRMD3, PTPRM, GPATCH8, TAOK3, BPTF, TAF1,
ETNK1, ATP1B3, AK1, ATOSA, VPS35L, SMAD3, CS, CHD9, NLN, ITFG1, AKAP12, WWTR1, SNTB2, CYRIB, ETFA, RPRD2, OGA, TBCD, HERC2, MSI2, MSRA, ACTN1, PDIA4, SMIM44, TRIM37,
LATS1, MLLT3, ABCC4, PPP4R3A, KIF13B, CELSR1, YAP1, PCED1B, REPS1, PIR, SLC39A11, CPEB4, SQSTM1, PPP2R2A, TTC28, ADGRG6, FAM193B, MBTD1, EFNA5, GSK3B, STX8, HERC4, SETBP1, MYOF, RPS27L,
TKT, SPPL3, AHNAK, MTUS1, TPM2, UBE2E1, GEN1, RILPL1, RNASE12, MPRIP, CNTNAP3B, GNAQ, ZNF277, SMYD3, OTUD5, RBM33, LRRK1, MYO10, MYO1D, PROC, GULP1, EXT1, LUC7L3, FAM161A, ZBTB4,
TNS4, RAB3GAP2, IGSF11, PRICKLE2, FLOT2, DNAJC5, EYA4, TNRC6B, ZRANB3, ASXL1, CARMIL1, PLD5, GCLM, HNRNPA2B1, TLN1, FOSL1, YBX3, PLAUR, SPTLC2, GNPDA1, TBC1D8, ZFC3H1, LAMB1, DSCAML1, CAPNS1
